# PSH-021

Organism: Homo sapiens
Source: Enrichr library LINCS L1000 Chem Pert Consensus Sigs
Set type: genes differentially expressed after treatment with a drug or compound
Resource: https://maayanlab.cloud/sigcom-lincs/#/Download

Up-regulated or higher (245):
A2M, ACAT2, ACOT9, ACOX1, ACOX2, ACP1, ACP5, ACTA2, ADGRF5, ADH1B, ADI1, ADIRF, AEBP1, AGR2, AGTR1, AIDA, AKAP12, ALDH1A3, ALDH3A2, ALDH5A1, ALG5, ANKRA2, ANXA3, AOC3, AP1S1,
APOLD1, ARG2, ARPP19, ASS1, ATF1, ATP6V1B2, AUTS2, B4GALT6, BAD, BPHL, BTG3, CACNA2D2, CALD1, CASP2, CAV2, CCN2, CCNB1IP1, CCND2, CD69, CD81, CD99, CDH5, CDK6, CHAC1, CHRDL1,
CLEC11A, CLNS1A, CNIH1, CNOT4, COL10A1, COL11A1, COL1A2, COL5A2, COLEC12, CXADR, CXCL9, CYB5B, CYCS, CYFIP2, CYP4B1, DDX3Y, DKK3, DLD, DNMT3A, EFNA1, EGFL6, EIF1AY, EIF2S3, EIF3M, EIF5A,
ESRP1, FABP5, FAM169A, FBLN1, FDX1, FERMT1, FKBP1B, FMO2, FN1, FXYD3, GALNT11, GALNT12, GBP1, GGPS1, GLO1, GLUL, GNPTAB, GPM6B, GPNMB, GPRC5A, GPX2, GSAP, GSTM3, GSTT1, GTPBP8,
HACD3, HNRNPL, HOXB13, HSD17B11, IDH3A, IFI44, IFI44L, IFI6, IFIT1, IFIT5, IFRD2, ITGA6, KDM5D, KLHL23, KLK2, KLK3, KPNB1, KRT19, LAMB1, LAMP3, LMO3, LPXN, LRRN3, LSM2, LXN,
LY6E, MAGED1, MAGED2, MAOA, MCOLN1, MDK, ME2, MET, MGP, MID1, MME, MMP12, MREG, MRPS30, MRPS33, MSMB, MX1, MXRA5, MYH11, MYO1B, MYO5C, NARS2, NDNF, NEBL, NEFH,
NEFM, NETO2, NKX2-1, NME4, NPTX2, NRN1, NTM, NTRK2, NUDT11, NUTF2, OAS1, OAS3, OGN, PAK1, PBX3, PCDH9, PCP4, PDAP1, PIGP, PKIA, PLAT, PLN, PLS3, POLR2K, POSTN,
PPP2R5E, PPP3CA, PRELP, PTGIS, PTP4A1, RAB38, RARRES1, RARRES2, RBBP4, RBM34, RCN2, REEP5, RGCC, RGS1, RGS17, RNF128, RNF14, RPS27L, RPS4Y1, RSL24D1, S100B, SAT1, SC5D, SERPINA5, SFRP4,
SFTPA2, SFTPB, SFTPC, SFTPD, SIGMAR1, SLC19A1, SLC22A3, SLC39A8, SLIT2, SMAD4, SNX10, SORBS2, SORD, SPARC, SPART, SPTSSA, SRC, SRPX, SSR3, STC2, STEAP1, SULF1, SYBU, SYNPO, TBC1D8B,
TCAF1, TFAP2A, TFF1, THBS2, TIMM9, TIMP3, TMEM47, TMEM50B, TNFSF4, TOX3, TSPAN8, TUBB6, USP18, USP9Y, VSNL1, WIF1, WWTR1, ZFAND1, ZFPM2, ZNF32

Down-regulated or lower (245):
ABHD17A, ABLIM1, ACSM3, ADM, AGRN, AGT, AHSP, AKR1B10, AKR1C1, AKR1C2, ALB, AMMECR1, ANO10, ANPEP, APOB, APOD, AQP3, ATP10D, ATP2A3, ATP2B1, ATP6V0A1, BASP1, BCL3, BIN1, CA12,
CALM3, CALML3, CALML5, CARMIL1, CASP7, CD74, CDA, CDC20, CDC42EP4, CDR2L, CLC, CLCA2, CLCN3, CLDN10, CLEC16A, CLTB, CLU, COL4A5, COL7A1, COPS7A, CPS1, CRISP3, CSF2RB, CST3, CSTA,
CTSV, CX3CR1, CXCL14, CXCR5, CYTL1, DEFB1, DLK1, DMPK, DNAJB2, DSG1, DUSP7, E2F2, EFHD1, EGLN3, EMX2, ERBB4, FASTKD5, FBXL12, FOS, FOXG1, FST, FTH1, GAL, GALNT6, GOLM1,
GPRC5B, GRN, HBD, HES1, HIP1R, HMGCS1, HMGCS2, HSPA1A, HSPA2, HSPB8, IER2, IER5, IKZF1, IMPA2, INPPL1, IPO13, IRF8, JAG1, JCHAIN, JMJD6, JUND, JUP, KANK1, KIF3B, KLK10,
KLK11, KLK5, KLK6, KLK7, KLK8, KRT1, KRT10, KRT14, KRT16, KRT17, KRT2, KRT23, KRT5, KRT6A, KRT6B, KTN1, KYNU, LAPTM4B, LCN2, LGR5, LIMS1, LMO2, LRIG1, LUZP1, LY6D,
LYN, LYPD3, MAFB, MAMLD1, MAN2A1, MAOB, MARCKS, MAST3, MB, MEIS1, MEST, MICAL1, MICAL2, MITF, MOSPD1, MS4A3, MT1E, MT1HL1, MT1X, NCALD, NHERF1, NMU, NNMT, NUSAP1, PADI2,
PDZD8, PDZK1IP1, PEG10, PERP, PFKFB3, PFKM, PGAP3, PI3, PLCB1, PLIN2, PLIN3, PLK2, PLSCR3, PPP1R3C, PPP2R3A, PRG2, PROM1, PSMD2, PTCH1, QSOX1, RELB, RFTN1, RGS13, RHCG, RIN2,
RPA1, RTL8C, RTN2, RUNX3, S100A11, S100A12, S100A2, S100A7, S100A8, S100A9, SALL1, SCG5, SCGB1D2, SCGB2A1, SCGB2A2, SCGN, SDC4, SEC14L1, SERPINB2, SERPINB3, SERPINB4, SERPINE2, SFN, SGMS1, SLC24A3,
SLC3A1, SLC75A1, SLFN12, SLPI, SMPDL3A, SNRNP70, SOX9, SPINK2, SPRR1A, SPRR1B, SPRR2B, SST, STAB1, STAP1, SYNGR2, TACSTD2, TCN1, TGFA, TGFBI, TIAM1, TLE1, TM9SF3, TMEM158, TMEM45A, TNC,
TNFRSF12A, TNFSF10, TPD52L2, TRAF3IP2, TRIB2, TRPS1, TSPAN12, TTN, TUBA4A, TUBB2A, TXNDC9, UBAC1, UCP2, UGT2B28, VAMP8, VOPP1, VTCN1, WFDC2, ZNF318, ZZEF1
